Lead (II) Acetate-600 mg/kg in Saline-Rat-Kidney-1d
Rattus norvegicus, Enrichr library DrugMatrix

Set type: genes differentially expressed in rat or human cells and tissues after a compound
Resource: https://ntp.niehs.nih.gov/drugmatrix/

Up-regulated or higher (343):
Abcc2, Abcc4, Acadm, Acsl4, Acsm2, Actl6a, Adi1, Akr1b1, Akr1b15, Akr7a3, Aldh3a2, Anp32e, Anxa1, Arf4, Arhgap11a, Arl8a, Atad2, Atp1b1, Atp1b3, Atp5pb, Atp6ap2, Atp6v0b, Babam2, Bcap31, Bola3,
Bpnt1, Bzw1, C1h11orf58, C1qbp, C5h1orf210, Calm2, Canx, Ccna2, Cd63, Cdc42, Cdc50a, Cdca8, Cdk1, Cdkn2c, Cenpt, Churc1, Cib1, Ckap5, Cks1b, Cks2, Cltrn, Clu, Cmpk1, Col4a1, Copa,
Cops4, Cops9, Cox14, Cox5a, Cpeb4, Creld2, Cryab, Cstb, Cxcl10, Cxcl11, Cxcl16, Cyb5b, Dao, Dctpp1, Ddit4l, Dek, Dlat, Dnaja2, Dnajc9, Dstn, Dusp11, Eef1e1, Eif2s2, Eif3g, Eif4a1,
Eif5, Epcam, Ephx1, Erp29, Exosc7, Fads1, Fam111a, Fam98a, Fkbp11, Fkbp1a, Fth1, G6pd, Gadd45a, Gadd45gip1, Gars1, Gatm, Gbe1, Gclm, Gemin6, Get4, Gnpnat1, Golga7, Gpx2, Grpel1, Gstm1, Gsta3,
Gstp1, Guk1, H2ax, Hao2, Haus4, Haus7, Hcfc1r1, Hdac6, Herpud1, Higd2a, Hikeshi, Hmgb2, Hmgn1, Hmgn3, Hmmr, Hmox1, Hnrnpa1, Hnrnpf, Hnrnpk, Hprt1, Hspa5, Hspa8, Hspe1, Idi1, Immt,
Incenp, Ipo7, Isyna1, Itm2c, Itpa, Ivns1abp, Kansl2, Kcna2, Kgd4, Kifc1, Pnp, Kmt5a, Kntc1, Lage3, Ldha, Ldhal1, Lig1, LOC685548, Lrpprc, Lsm5, Ltap1, Macroh2a1, Manf, Mat2b, Mdh2,
Me1, Micos10, Mif, Mki67, Mpc1, Mrpl14, Mrpl15, Mrpl17, Mrps12, Mrps33, Mrps7, Mtch2, Mtmr11, Myh9, Nae1, Nap1l4, Ndrg1, Ndufb10, Ndufb11, Nedd4, Nfe2l2, Cbfb, Ninj1, Nipsnap1, Nisch,
Npc2, Npm1, Nqo1, Nrep, Nsmce1, Nudt21, Nup93, Nxt1, P4hb, Pawr, Pcna, Pdcd6ip, Pdia3, Pdia4, Pef1, Pfdn1, Pfdn5, Pgam1, Pgk1, Pgrmc1, Phb2, Plac8, Plpp2, Pnrc1, Pnrc2,
Pole4, Polr1h, Polr2g, Ppa1, Ppp1ca, Ppp1cb, Ppp2r1b, Prc1, Prdx1, Prdx2, Prps1, Prpsap2, Psma1, Psma4, Psma6, Psmb10, Psmb3, Psmb7, Psmc5, Psmd11, Psmd5, Psmd6, Psme1, Ptgr1, Rab11a,
Rab11b, Racgap1, Rack1, Rad23b, Raly, Ran, Rarres2, Rbbp7, Resf1, Rexo2, RGD1561181, RGD1563521, RGD1565157, Rheb, Rhoc, Rnf5, Rnf7, Rpl10, Rpl10a, Rpl21, Rpl39, Rpl6, Rps10, Rps11, Rps17,
Rps19, Rps20, Rps6, Rpsa, Rraga, Rrm1, S100a16, Sae1, Sar1b, Sc5d, Scoc, Sctr, Sdcbp, Sdf2l1, Selenof, Selenoh, Selenop, Selenow, Serp1, Sft2d1, Slc40a1, Slc48a1, Snrpel1, Snw1, Snx3,
Snx5, Sod1, Spc24, Spc25, Spcs3, Spp2, Srm, Srsf5, Srxn1, Ssr2, Stmn1, Stmp1, Stt3b, Sub1, Suclg1, Sumo3, Tagln2, Taldo1, Tarbp2, Tardbp, Tbca, Tbce, Tceal9, Tcp1, Tes,
Tfam, Tfrc, Thada, Timcc, Timm13, Timm23, Tjp1, Tmed2, Tmed7, Tmem14c, Tmem205, Tmem256, Tmem50a, Tmem97, Tmem9b, Tnfrsf12a, Tpm4, Tram1, Trap1, Trir, Tsku, Tuba1b, Tubb4b, Tubb5, Txn1,
Txndc12, Txnip, Tyrobp, Uba2, Ube2l6, Ubqln1, UGT1A6, Ugt2b7, Uqcrc2, Uso1, Usp14, Usp5, Vdac2, Vps29, Vps36, Wls, Zfp746

Down-regulated or lower (257):
Aadat, Abca2, Abhd14a, Abhd14b, Abhd17c, Acadvl, Acat1, Acox1, Acss2, Acy1, Acyp1, Adhfe1, Adora3, Agxt2, Aif1, Akr1a1, Alad, Alas2, Aldh6a1, Amfr, Anp32a, Anpep, Ap2m1, Apcs, Apoo,
Arl2bp, Aspa, Aspg, Atp5f1a, Atp5f1c, Atp5mc3, Atp5po, Atrnl1, Baat, Bach1, Banf1, Bckdhb, Bex3, Bkgd, Bnip3l, Bsg, Btbd2, C13h1orf115, Calb1, Calm3, Calml4, Camk2n1, Capn15, Cd74, Cdipt,
Cdo1, Chd1l, Chpt1, Chst10, Cisd1, Cisd3, Cmbl, Cmtr1, Cndp1, Cnn3, Coa5, Commd8, Coprs, Cox7b, Cpq, Cpt1a, Cr1l, Crat, Cryz, Ctdsp1, Cxcl12, Cyb5a, Cyp2e1, Cyp4f6, Dcxr,
Ddc, Defb1, Dio1, Dpp4, Echs1, Eci3, Eef1b2, Eef2, Egf, Ehd1, Enpep, Ephx2, Esd, Espn, Etfb, Ethe1, Ezr, Fahd2a, Fam120a, Fam20c, Fbp1, Fbxw5, Fmo1, Fmo3, Fn3k,
Fxyd2, G6pc1, Galm, Galnt11, Gamt, Gclc, Ggh, Ghdc, Glb1, Glod5, Glul, Gnmt, Gpx3, Grhpr, Gss, Gstt3, Gucy1b2, Haao, Hadh, Hexa, HIST1H4B, Hmga2, Hnmt, Hrg, Iah1,
Ibsp, Id2, Igfbp5, Inhbe, Inmt, Ip6k1, Itgb1, Kank1, Khk, Kiaa1191, Klk1b3, Kmt2b, Krt7, L3hypdh, Ldhb, Ldhd, Lhpp, LOC103690178, LOC690109, Lrp2, Lrpap1, Macrod1, Mecom, Med1, Mgat3,
Mgp, Mgst1, Mmp2, Mpp1, Mpst, Mrfap1, Mrps35, Msrb1, Mxd4, Nat8f3, Ncbp1, Ndufa3, Ndufb5, Ndufb7, Ndufv2, Nherf1, Nit1, Nlgn2, Nlrp6, Nop53, Nptxr, Nudt16l1, Nudt4, Odc1, Oplah,
Osgin1, Pabir1, Pacc1, Pacsin2, Pah, Palm2akap2, Park7, Paxx, Pck1, Pecr, Perp, Pgcka1, Pkig, Pklr, Popdc2, Ppp2cb, Prlr, Prodh2, Prph, Prss8, Prxl2b, Psat1, Pth2r, PTHR1, Pts,
Pttg1ip, Pxmp2, Pyroxd2, Rab11fip5, Rab29, Rbm8a, Rida, Rpl29, Rpl32, RT1-Da, Scnm1, Sdhb, Sdhd, Sft2d2, Sgta, Slc19a1, Slc22a1, Slc22a18, Slc22a2, Slc25a30, Slc3a1, Slc6a18, Slc7a12, Slco1a1, Smad5,
Smagp, Son, Sparc, Spats2, Src, Stard7, Sult1c2a, Sypl1, Tacr1, Tff3, Tgoln2, Thnsl2, Tmem150a, Tmem183a, Tmlhe, Tns1, Tollip, Tpcn1, Trak1, Tst, Umod, Upb1, Uqcrh, Use1, Vdac3,
Vegfa, Vps51, Wsb2, Xylb, Ybx1, Zc3h7b, Zfp36l1
